# All-trans retinoic acid Embryonal carcinoma cell line 24 hrs GSE56893

Organism: Mus musculus
Source: Enrichr library RNA-Seq Disease Gene and Drug Signatures from GEO
Set type: genes differentially expressed between conditions of a GEO RNA-seq study
Resource: http://www.ncbi.nlm.nih.gov/geo/

Up-regulated or higher (494):
Bclaf1, Mme, Macf1, Rab3gap1, Nr6a1, Dcaf12l1, Ctnna1, Stra6, Flnb, Clstn1, Tmem59, Nsd1, Rbms1, Pja1, Hoxa1, Ap3b2, Golga4, Lrp2, Zwint, Anxa11, Aldh3a2, Epb41l2, Glud1, Il17rd, Gpx4,
Zmiz1, Cggbp1, Dync1h1, Nipbl, Gnai3, Msh6, Far1, Llgl2, Gm15459, Csnk1e, Gm21092, Spcs3, Rpa1, Klf6, Abl1, Dsp, Tmpo, Wdr26, Lrrc59, Serinc3, Glg1, Sfpq, Basp1, Slc35g1, Psap,
Hadh, Slc38a6, Golph3, Smc1a, Ddx6, Zfp703, Ap1s2, Rybp, Stt3a, Gnb1, Mapk6, Mtf2, Rbm39, Rsrp1, Rock2, Arf3, Emb, Nid1, Pptc7, Aplp2, Ski, Ppia, Xbp1, Oga, Elovl6,
Zdhhc18, Add3, Mras, Upp1, Ncor1, Dock6, Tm9sf2, Calm2, Txndc5, Acsl4, Flna, Copa, Ywhae, Myh9, Cnot1, Ctps2, Tasor, Tjp2, Ca2, St13, Kank2, P4hb, Impact, Tead1, Pml,
Npr1, Lrpap1, Smc3, Tceal9, Calr, B3gnt7, Efnb1, Ptms, Ipo5, Plekha5, Lama1, Tnks, Myh10, Atp6v0d1, Asah1, Sptan1, H3f3a, Tamalin, Pdia3, Mdk, Fn1, Tmbim6, Col4a1, Vat1, Hmgb2,
Itga5, Ktn1, Tnks2, F2r, Cmip, Skap2, Eif2s2, Leng8, Cic, Etnk1, Igf2bp3, Atf5, Cacnb3, Srrm2, Arf4, Pafah1b1, Tpt1-ps3, Ddx17, Mfge8, Pim1, Luc7l3, Clic4, Cyp26a1, Calu, Mbnl2,
Slc1a5, Col18a1, Ckap5, Tmsb4x, Rfwd3, Map1lc3b, Klf3, Atp5f1b, Hectd1, Rbbp7, Nxn, Gm5641, Prdx6, Rhob, Baz1b, Sec62, AU015836, Map7, Clcn5, Top2a, Sgpl1, Tpi1, Serpinh1, Carhsp1, Tet2,
Foxo4, Ccnd2, mt-Nd2, Cgnl1, Eif4e2, Dnmt3a, Ywhaq, Fstl1, Mlec, Hhip, Zfp568, Peg3, mt-Nd5, Atp1a1, Macroh2a1, Eef1a1, Hnrnph1, mt-Co1, Nudt4, Eif3a, Ewsr1, Rhoc, Tnpo1, Tubb6, Baz2a,
Islr2, Nrip1, Hsp90ab1, Pdia6, GM20388, Itch, Gm20716, Por, Elf3, Add1, Gdi1, Tubb2b, Nfe2l1, Tle5, Ttc7b, Golm1, Rev3l, Mtch2, Tut4, Dnajc10, Sec31a, Vcl, Wnk1, Tjp1, Dusp9,
Peg10, Itgb1, Noct, Usp9x, Prrc2c, Scd2, Retreg3, Ezr, Slc25a4, Sec23a, Trpm7, Ddx5, Pgd, Hspa5, Mzt1, Kdm3b, Vdac3, Hnrnpa3, Nktr, Gse1, Sox7, Vps35, Actn1, Hsp90b1, Nectin2,
Stox2, Ctsb, Zmym2, Anxa6, Cdv3, Ddb1, Srpra, Epha2, Hnrnpk, Atp13a3, Manf, Gm10182, Arf1, Hif1a, Greb1l, Clic1, Morf4l1, Fam169a, Prtg, Gpi1, Wwc2, Pbx1, Marcksl1, Wdtc1, Irf2bpl,
Clgn, Nono, Plk3, B4galt6, Lamp1, Map4, Kit, Lasp1, Gata6, Agrn, Skil, Rad21, Ap2m1, Ssbp3, Ctnnb1, Calm1, Ash2l, Capns1, Trip12, Mllt6, Sec24d, Folr1, Hdlbp, Dek, Sec24c,
Ssr3, Sfrp5, Nynrin, Jam2, Mdm4, Kank4, Srxn1, Aff4, Ptprf, Rps6, mt-Cytb, Mbtps1, H3f3b, Sec61a1, Col4a2, Fbln1, Sptbn1, Pbx2, Anln, Atp11b, Ubc, Cttn, Armcx2, Lrp1, Tpm4,
Ctsl, Dcp2, Xpnpep1, Mest, Crabp2, Calcoco2, Ubxn7, Gnas, Aqp3, Slmap, Dynll2, Rdx, Mtpn, Tln1, Canx, Adgra2, Glis2, Hs6st1, Smyd2, Slc26a2, Stra8, Tmeff1, Dnm2, Idh1, Psip1,
Morf4l2, Cotl1, Arcn1, Psme4, Cd9, Atad2, Myadm, Rab1a, Alpl, Cul4b, Lgals1, Prkci, Arhgap21, Erf, Zfp281, Cltc, Fzd7, Ptbp3, Smarca5, Herc4, Pdia4, Hyou1, Ints3, Vim, Pfkl,
Hnrnpa2b1, Eif4a2, Bend4, Tubb5, Itga3, Srsf5, Sqstm1, Hsp90aa1, Ppp1cb, Fgfr1, Trim35, Yap1, Ctdsp2, Mtch1, Plcb3, Gapdh, Pgk1, Idh2, Slc2a1, Nisch, Nanog, Mylpf, Vegfa, Nedd4, Son,
Vdac1, Lefty1, Copb2, Arhgef10, Foxp1, Meis2, Magt1, Ptp4a2, Ogt, Tfcp2l1, Csnk1a1, Tardbp, Abcc5, Vcp, Kif26a, Zfhx2, Dnajc3, Mcl1, Tuba1c, Foxo3, Huwe1, Eif4g1, Bex3, Fads1, Rbp1,
Ranbp2, Asns, Iqgap1, Dppa5a, Wdr6, Ect2, Tbc1d1, Gsta4, Tbx3, Dpysl3, Rhoa, Pcm1, Grik3, Hmgn5, Iars1, Gm42927, Gtf2i, Scd1, Hspa8, Tuba1a, Gabarapl2, Surf4, Uso1, Obsl1, Ppp1ca,
Mafg, Vezf1, Smc4, Snrnp70, Dgkz, Atp6v1b2, Anapc5, Gm17131, Hspb1, Cnn3, Zmym3, Atp2a2, Afdn, Eef2, Acsl3, Hspg2, Rtn3, Plagl1, Taf1, Grn, Kif1b, Ywhah, Akap12, Gga2, Dse,
Atrx, Acly, Wars1, Nckap1, Prrc2b, Top2b, Etl4, Dag1, Ftl1, Ireb2, Ccnd3, Mki67, Atxn10, Lamc1, Dhx9, Cd164, Txnrd1, Gprasp1, Maged1

Down-regulated or lower (498):
Abce1, Abcf1, Abcf2, Actb, Actg1, Adam23, Adarb2, Adh5, Adk, Adsl, ADSS, Aen, Ahsa1, Akr1b1, Alg13, Alyref, Amd1, Anp32b, Apex1, Arhgdia, Armcx1, Atad3a, Atic, Baiap2, Banf1,
Bax, Bend3, Bex1, Bmp4, Bop1, Brix1, Btf3, Bysl, Bzw2, C1qbp, Cacybp, Cad, Cbx7, Ccdc86, Ccng1, Cct2, Cct3, Cct4, Cct5, Cct7, Cct8, Cd59b, Cd81, Cdc34, Cdca7,
Cdk2ap1, Cdk4, Cfl1, Chchd2, Cherp, Clns1a, Cluh, Cmah, Cnbp, Coch, Cops7a, Cripto, Csrp2, Ctbp2, Cyc1, Dctpp1, Ddah1, Ddx1, Ddx18, Ddx21, Ddx24, Ddx27, Ddx39a, Ddx54, Ddx56,
Degs1, Dis3, Dmtn, Dnaja2, Dnajc21, Dnmt3b, Dnmt3l, Dnttip2, Dr1, Drosha, Dstn, E2f4, Ebna1bp2, Eef1b2, Eef1d, Eef1g, Eif2s1, Eif2s3x, Eif3b, Eif3d, Eif3f, Eif3g, Eif3l, Eif3m, Eif4a1,
Eif4a3, Eif4b, Eif4ebp1, Eif5a, Eif6, Emc8, Emg1, Enah, Enox1, Epcam, Etf1, Etv4, Exoc3l, Ext1, F2rl1, Farsa, Farsb, Fasn, Tbrg4, Fau, Fbl, Fbxo22, Fgf4, Fkbp1a, Fth1,
Ftsj3, G3bp1, G3bp2, Gart, Get3, Gldc, Glrx3, Glul, Kpna2rt, Gm10273, Gm10275, Gm10288, Gm10709, Atp6-ps, Uba52rt, Gm12191, Gm12918, GM13225, Gm15427, Gm15500, Rpl35rt, GM20390, Gm29216, Ahcyl, Rps7-ps3,
Gm7536, Gm7993, Gm8355, Gm8730, Gm9625, Gm9843, Gmps, Gnl3, Gpd2, Gps1, Grk6, Grsf1, Grwd1, Gtpbp4, Gtse1, H2ax, H2az1, Hdac2, Hdgf, Heatr1, Hltf, Hmces, Hmga1, Hmga1b, Hmgb1,
Hmgxb4, Hnrnpa1, Hnrnpab, Hnrnpl, Hnrnpm, Hnrnpu, Hspa4, Hspa9, Hspd1, Id1, Id3, Idi1, Ier2, Ildr1, Impdh2, Ina, Ino80e, Ipo4, Itpk1, Jarid2, Jup, Kat2a, Kctd3, Khdrbs1, Kpnb1,
L3mbtl2, Larp1, Lars1, Lars2, Lifr, Lin28a, Lmna, Lsm4, Lyar, Mak16, Mars1, Mcm5, Mcm7, Mdn1, Mkrn1, Mrpl12, Mrps18b, mt-Atp6, mt-Co2, mt-Nd1, Mt1, Mt2, Mthfd1, Mthfd1l, Mybbp1a,
Mybl2, Myc, Mycn, Naca, Nacc1, Naf1, Nat10, Ndrg1, Nectin1, Nefl, Ngfr, Nhp2, Niban2, Nifk, Nip7, Nme1, Nme2, Noc4l, Nol6, Nol9, Nolc1, Nop2, Nop56, Nop58, Npm1,
Nr0b1, Nr5a1, Nr5a2, Nsun2, Ntn1, Nucleolin, Nudc, Nutf2-ps1, Odc1, Otx2, Pa2g4, Pabpc1, Pabpc4, Parp1, Pcbp2, Pcbp4, Pck2, Pdap1, Pdhb, Pdk1, Pdzd4, Pelp1, Pes1, Pfas, Pfn1,
Pgam1, Phb1, Phb2, Phc1, Phgdh, Pim2, Pkm, Plec, Pmm1, Pnp, Polr1b, Pou4f2, Pou5f1, Ppan, Ppid, Ppm1g, Pprc1, Prmt1, Prpf19, Prpf31, Prps1, Prrc2a, Psat1, Psmb4, Psmc4,
Psmd4, Psme3, Psrc1, Pten, Ptges3, Ptma, Pum3, Pwp2, Qser1, Rack1, Ran, Ranbp1, Rangap1, Rarg, Raver1, Rbpms2, Rcc1, Rcc2, Rif1, Rnps1, Rpl10-ps3, Rpl10a, Rpl10a-ps1, Rpl11, Rpl12, Rpl13,
Rpl13a, Rpl14, Rpl15, Rpl17, Rpl18, Rpl18a, Rpl19, Rpl23a, Rpl24, Rpl26, Rpl27a, Rpl29, Rpl3, Rpl3-ps1, Rpl31, Rpl32, Rpl35a, Rpl36, Rpl37, Rpl37a, Rpl37rt, Rpl4, Rpl41, Rpl6, Rpl7,
Rpl7a, Rpl7l1, Rpl8, Rpl9, Rplp0, Rplp1, Rplp2, Rps10, Rps11, Rps12, Rps12-ps3, Rps13, Rps13-ps1, Rps14, Rps15, Rps16, Rps18, Rps19, Rps2, Rps2-ps10, Rps20, Rps21, Rps24, Rps25, Rps26,
Rps27a, Rps27l, Rps29, Rps3, Rps3a2, Rps3a3, Rps4x, Rps5, Rps6-ps4, Rps9, Rpsa, Rpsa-ps10, Rrn3, Rrp12, Rrp1b, Rrp9, Rrs1, Rsl1d1, Rsl24d1, Ruvbl2, Sae1, Sars1, Serbp1, Sesn2, Set,
Setx, Sf3a2, Sf3b3, Sf3b4, Sgk1, Shmt1, Shmt2, Sinhcaf, Skp1, Slc20a1, Slc25a3, Slc25a5, Slc39a14, Slc3a2, Slc7a3, Slc7a5, Slc7a7, Sms, Sned1, Snrpb, Snrpd2, Snrpn, Snu13, Snx5, Socs2,
Sox2, Spp1, Spry2, Spry4, Srm, Srrt, Ssr2, Strap, Sulf1, Syncrip, Tars1, Tbl3, Tcea3, Tcof1, Tdh, Tet1, Tfdp1, Tfe3, Thop1, Timm23, Tle4, Tns3, Tomm20, Tomm40, Tomm70a,
Trp53, Tpm3, Trh, Trim27, Trim28, Trmt1, Trp53bp1, Tsr1, Tuba1b, Tubb4b, Tufm, U2af1, U2af2, Uba2, Uba52, Ubap2, Ubqln4, Ucp2, Uhrf1, Urb2, Usp10, Utf1, Utp14a, Utp20, Utp4,
Vars1, Wdr12, Wdr18, Wdr43, Wdr46, Wdr5, Wdr74, Wdr75, Wdr77, Wiz, Ybx1, Ybx3, Zfp36l2, Zfp42, Zfp518b, Zfp57, Zic3, Zmat3, Zfp428, Zfp740, Znrd2, Zscan10

Study: GSE56893
